# Canagliflozin (hemihydrate)_C-33 A

Organism: Homo sapiens
Source: Harmonizome dataset Tahoe Therapeutics Tahoe 100M Perturbation Atlas
Set type: drug perturbation
Association: gene-drug perturbation associations by differential expression of gene following drug perturbation
Measurement: gene expression by RNA-seq

Canagliflozin (hemihydrate) perturbation in C-33 A cell line (Tahoe Therapeutics)

Increased expression (100):
HSP90AA1, HSP90AB1, RPS12, VMP1, IMMP2L, SET, GRID2, EFNA5, HMGB2, DNAJC5, ENO1, KTN1, SLF1, LRBA, RPL17-C18orf32, SNCA, ANP32B, RPS3, PRPF40A, PNN, RPS7, NPM1, HNRNPU, TOP2A, ZFP36L1,
NR2F1, ZFYVE16, NR5A2, NFE2L1, SOX2, NUP58, SNX3, GPBP1, ZNF608, HSPD1, SRRM2, SOX5, TBC1D5, WEE1, ZNF146, EIF4B, EIF4G1, RPS2, URI1, EIF2AK2, CDH18, FHIT, SPATS2, TMF1, HHIP,
HILPDA, LUC7L3, NAP1L1, TOX, HACD3, MATR3, SRRM1, AGO4, KIF5B, SERBP1, TTC28, SNRNP70, CTNNA3, NXN, CBX3, PRKRIP1, UBE2J2, RAD51B, UBE2D2, SMAD4, LAMC1, CSDE1, RPL35, POLR2B, TMED4,
SRSF5, RPL22L1, SRSF11, RYK, HNRNPUL2, FTH1, LARS1, CAMTA1, AKAP12, KDELR1, RPL27A, CHD1, SYNCRIP, SBNO1, KMT5B, PRICKLE1, PRRC2C, DNAJC10, ARID3A, MIB1, ITGA6, PPP1R12A, EIF3A, BTAF1, GIGYF2

Decreased expression (100):
GAPDH ERO1A ACTG1 TENM3 CELF2 PABPC1 RBPJ TMSB10 KDM3A TRIO RPL28 DEK SMYD3 UBC GNAS LOC112694756 BACH2 HSP90B1 RPL34 RPS6 CTNNA2 DDX5 UBR5 RPS19 APBB2
ZFAND3 HSPA5 RPL35A RPLP1 RPS11 GNB1 ARID4B RIGI RPS4X MLIP NFIA VDAC1 AGAP1 FMNL2 AUTS2 NR4A3 YBX1 MED13 DNAJC1 TPD52 ITGB1 RPL8 DDX17 H1-0 FBXO11
ZNFX1 EGR1 ADGRG6 TCF12 EIF4A1 PDE4D CTNNA1 S100A10 RNMT ERBB4 QKI NCOR1 ARHGEF10 RPS29 RPS21 UBE2E2 PFKFB4 ARHGAP32 TEAD1 HDLBP ACBD6 RPL4 RPS15 MAP1LC3B PKM
FOXO3 CDK12 DST TXNRD1 SNX14 P4HA1 ADAR EIF4A2 CRK TANC2 RHOA SOX4 RPL19 HMGB1 PGK1 DYRK1A SEMA3D RPL38 RBM39 ASCC3 NGLY1 TENT4A RPS24 NUCKS1 GNAQ
